Gene list: Hipscs Unravel Ventricular Non-Compaction GSE63161 1
Species: Homo sapiens
Database: Enrichr library RNAseq Automatic GEO Signatures Human
Study: GSE63161
Set type: genes differentially expressed between conditions of a GEO RNA-seq study

Up-regulated or higher (250):
RPS29, RP11-2C24.9, MYDGF, MTATP8P2, A4GALT, SLC12A4, MAFK, TRIM58, PCDHA7, NDUFB6, FST, ADAMTSL5, HECW2, COLQ, TNFRSF12A, CNN2, APOE, ITGA7, IER3IP1, CSRP3, CXCR5, KLRF2, MAFF, ATP5MK, WTIP,
TRAF4, DDR2, NPPA, ZYX, JAG1, PCDHB18P, TCAP, GPC1, LGI2, CREB3, TMED9, C1orf198, TNNT1, ACTN4, BORCS7, TRMT61A, UNC13D, TUBB2B, ACHE, RP11-631M6.2, MYL12B, KIFC3, RAB4B, PET100, RP11-1070B7.3,
PRRX1, MEGF6, SYNPO2, BBC3, KCTD17, RABAC1, NR4A1, PDLIM7, GSTO1, MRPL52, FZD7, APRT, ANKRD20A5P, TP53I13, DAPK3, BCAR1, RNF212, KCNK3, DUSP8, AP000769.1, TMSB4X, PTK2B, CTXN1, SOX11, TUBB3,
FSCN1, CADM4, PCDHB5, KGD4, FJX1, CDC42EP2, KRT8, EFNA1, C20orf204, CTD-3074O7.11, PLXNA1, WDR18, TCEAL7, ITPA, LACC1, ANKRD30BL, HES1, EPPK1, CCDC85B, RASL11B, MIIP, STK32B, MMP23B, EVA1B, DOHH,
ATP6V0B, VASP, GJD2, TMA7, DUSP6, MCAM, SLC35G3, RP11-259G18.2, GADD45B, BOK, DIPK2A, TMEM160, PCDHGA7, NICOL1, COL8A1, HES4, FBRS, NOVA2, PPP1R15A, NLRP2, HOPX, RP11-1070B7.2, FHL1, CCN1, NPPB,
DPYSL4, RP11-234B24.6, CCDC107, RP11-159J3.1, GNRHR2P1, B3GNT2, STRIP2, MSX1, VASN, SHANK3, PHLDA3, ETV4, SRC, LAMA5, KRT10, ADA2, RGS3, AC110615.1, CPLX1, MMP14, COMT, CCN2, FLNA, CH507-9B2.9, RRP12,
SPRY4, AEN, NDUFS4, LYNX1, GPR68, ANKRD20A4P, JUND, ARVCF, BMP2, SMG1P1, RTN4R, CALB2, FOXD1, HBEGF, DKK1, CD151, ETV5, ADAMTS15, SCARF2, ESRRA, SLC7A6, MYRF, PITPNM1, IVNS1ABP, GADD45G,
ATP1B4, CYB5R1, CREB3L1, ARHGAP23, PPDPF, TRABD2B, CAVIN1, MYO7B, TMEM132A, AC113404.1, AJUBA, FEZF2, EVA1A, MIDN, CHPF, UBE2SP1, HAPLN1, HSPB6, DBN1, CDC42EP1, PKD1P1, CCDC88C, PCSK7, PTMS, CCND2,
RHOD, NECTIN2, RPS14, CYCS, SOX9, P3H3, BAMBI, ANKRD1, PSG4, MELTF, PDF, JOSD2, MARCHF4, SYT9, SYNPO2L, AC009133.22, GNG10, LRFN4, VASH1, TMEM141, ISL1, CYP4F35P, PPT2-EGFL8, BAK1, C1DP1,
TENT5B, DDAH2, RPS28P7, RP11-298I3.5, TUBB6, PSMC1P1, CDKN1A, MFGE8, SORBS3, SPSB2, R3HCC1, AGL, NOC2LP1, COL9A1, RP11-724O16.1, FOXC2, SLC52A2, ANTKMT, SMG1P5, FAM86DP, EPHA2, AZIN1, PLK3, RPLP1, MT1F

Down-regulated or lower (250):
CKMT2, NEDD4L, BRINP3, COL14A1, LGALS3BP, RASSF5, LAMA4, MTUS1, COL22A1, ADAMTS6, FAM13C, PRDM16, PLXNA4, PAN2, ZNF558, PLCB2, HDAC1, SLFN13, CCZ1B, PRKCH, WNK2, RP11-529K1.3, RP11-212D19.4, RP11-371E8.4, RHEX,
BNIP3, TGIF2-RAB5IF, APOL3, PLAGL1, COL6A3, ABAT, MTATP6P1, EFHC2, GS1-114I9.3, IL4R, TCEA3, AC007192.4, SLC24A5, TNNT3, KCNQ5, MAT1A, DEPTOR, SLC29A1, ATP1B2, AC090094.1, OTOGL, SERTM2, GSTT1, KNTC1, C1orf226,
CCDC60, CFC1, NKD1, DLK1, RNF130, ARHGEF3, RP11-507K12.1, STRA6, CPS1, NMNAT3, MAN1C1, VCAM1, LLNLR-285B5.1, SLC7A8, UBE2QL1, MYH4, DRD1, TTLL1, ECHDC3, GJA5, PSME1, MTND2P28, TRH, FOXRED2, FAM184A,
LDHA, HRH2, HERC2P2, SRL, CD74, FAM124A, KLHL14, SYNE2, CHRNA7, ANKH, BMS1P10, CDCA7L, FSD2, APOBEC3B, ATAD2, HHATL, EIF4EP2, AC090498.1, COQ8A, TSPAN15, CYB5A, CARMIL1, GPRASP1, AC255361.1, DOCK2,
TSHZ2, REEP6, SEMA6D, ADAMTS19, CTD-2192J16.17, SNCA, ALDH7A1, H3P6, ANKRD63, NNAT, AGAP9, RP11-572P18.1, BTBD8, RNF175, PPP1R3C, GRK5, RP11-124L9.6, NREP, SFRP1, DNAJC5G, ALAS2, H2BC19P, GSTM2, RP11-1280N14.3, SOBP,
S100A8, RP11-566K19.5, LARGE1, MYZAP, RP11-474G23.1, PLPPR4, PDGFD, RIMKLA, UBE2L6, HPCAL4, SYT7, MAPK4, RHEBP2, LST1, CTTNBP2, JAKMIP2, CAMK1G, KCNN3, HADH, CFAP221, MIMS2, RNF144A, MPP1, PYGM, DAB1,
ANK3, RBFOX1, RP11-49K24.6, ART3, AC011043.1, KLHL41, PI4KAP1, GCSHP5, PCDHAC2, CACNA1G, SAT1, ICAM4, GM2A, AL513122.1, FAM149A, LPCAT4, KCNJ5, PYROXD2, CPT1A, SUSD4, FGF11, EYA2, CAMK2A, RNF157, CHRFAM7A,
CCNB3, RP11-359E7.3, LINGO1, TUBBP5, ADAM23, RP11-777B9.5, SIAH3, DIAPH2, ACACB, STX1B, SCUBE1, FREM1, GPX5, PPP2R2B, AL049829.1, PEG10, ADD2, EIF3CL, FKBP5, PLIN2, VEGFD, HSPA12A, MCC, FGF7, PRIMA1,
LRRC37A17P, ERBB3, PTPRD, CTD-2545G14.7, VSTM2L, KCNH7, SLC12A6, SAMSN1, PTPRK, ECHDC2, SERPINB1, IGFBP5, RNF150, AC023283.1, PDK3, G0S2, RXRG, PLCXD3, SLC27A6, CPNE5, ODAM, LAMA2, KCTD12, KLHL3, CYP27A1,
RP11-423H2.1, FREM2, RTTN, EEF2K, PRRG3, MFNG, ULK4P3, PREX2, GCSHP3, PHACTR1, ACP3, LRRC37A4P, SYCP2L, TYROBP, IFIT1, HEY2, RPA1, BACE2, PEDS1-UBE2V1, PPP1R3B, WFDC1, SLC38A8, C1orf115, TUBB4A, FXYD6
